Gene list: CPC014 MCF7 6H-f3103-0039-10.0
Species: Homo sapiens
Database: Enrichr library LINCS L1000 Chem Pert
Set type: genes differentially expressed after treatment with a drug or compound
Resource: https://clue.io/

Up-regulated or higher (15):
CLN3, CD81, ERLIN1, PTK2B, APBB2, ERGIC3, B3GALT1, MBNL2, SYNGR3, DTL, BNC2, ALDOB, SH3BP5, RPAP1, PROS1

Down-regulated or lower (1):
AFF1
